Organism: Homo sapiens
Source: Enrichr library LINCS L1000 Chem Pert
Set type: genes differentially expressed after treatment with a drug or compound
Resource: https://clue.io/

Up-regulated or higher (37):
- MLLT11 (MLLT11 transcription factor 7 cofactor)
- DPM2 (dolichyl-phosphate mannosyltransferase subunit 2, regulatory)
- CTNNA1 (catenin alpha 1)
- DUSP22 (dual specificity phosphatase 22)
- RAC2 (Rac family small GTPase 2)
- MSX1 (msh homeobox 1)
- RAB27A (RAB27A, member RAS oncogene family)
- NAXD (NAD(P)HX dehydratase)
- ADH5 (alcohol dehydrogenase 5 (class III), chi polypeptide)
- BATF (basic leucine zipper ATF-like transcription factor)
- ABL1 (ABL proto-oncogene 1, non-receptor tyrosine kinase)
- IQGAP1 (IQ motif containing GTPase activating protein 1)
- JAG2 (jagged canonical Notch ligand 2)
- FUBP1 (far upstream element binding protein 1)
- CDC20 (cell division cycle 20)
- GTF2H3 (general transcription factor IIH subunit 3)
- APOE (apolipoprotein E)
- BIRC2 (baculoviral IAP repeat containing 2)
- CA3 (carbonic anhydrase 3)
- CLEC4A (C-type lectin domain family 4 member A)
- FDFT1 (farnesyl-diphosphate farnesyltransferase 1)
- HTR5A (5-hydroxytryptamine receptor 5A)
- DBP (D-box binding PAR bZIP transcription factor)
- TRIM13 (tripartite motif containing 13)
- RELB (RELB proto-oncogene, NF-kB subunit)
- DNMT3L (DNA methyltransferase 3 like)
- PROS1 (protein S)
- ETV2 (ETS variant transcription factor 2)
- DSG2 (desmoglein 2)
- AKR7A2 (aldo-keto reductase family 7 member A2)
- MYLK (myosin light chain kinase)
- WSB1 (WD repeat and SOCS box containing 1)
- CRYZ (crystallin zeta)
- COX7A2 (cytochrome c oxidase subunit 7A2)
- IGF2BP2 (insulin like growth factor 2 mRNA binding protein 2)
- MAU2 (MAU2 sister chromatid cohesion factor)
- CALM1 (calmodulin 1)

Down-regulated or lower (35):
AADAC ABHD2 ADAM22 ADSS2 AMH ANXA3 APOOL ARL1 ATP8B4 BAZ2A CD47 CDK10 CUL4B DBN1 EED EIF2B3 FERMT2 GABBR1 GK GPX7 HFE HLA-DMA INHBE IRS4 LINC01565
LPGAT1 NTRK2 POP4 STAT5B TFDP1 TGFBR2 TMCO1 TNFRSF11B TNIP1 UBE3B

Set: CPC015 MCF7 24H-BRD-K93754473 (tamoxifen citrate)-10.0
